ZNF135
Homo sapiens, CM4AI KOLF21J CRISPRi Gene Perturbation Atlas, Harmonizome

Up-regulated genes (224):
ABCB5 ABCG5 ADAM8 ADRB1 AMN ANKRD62 AP3S2 APBB1IP APOB APOBEC3A AQP1 ARHGAP20 AVPR1A BSX BTBD1 BTK C14orf132 C17orf100 C5orf52 CALHM5 CBX2 CCDC116 CCDC42 CCN3 CD48
CDKN2A CFAP97 CFB CFP CGB2 CHST5 CIMIP5 CLDN22 CLDN9 CLEC16A CLEC20A CLEC6A CORO2A CPA3 CPHXL2 CRX CSNK2A3 CSTL1 CTSL CYP26B1 DDX53 DIPK1C DIRAS2 DMBT1 DPY19L3
DYNLT1 EHF EIF4E1B EPOP ETV1 EVPL EXOC3L4 EXOSC10 F11 F7 FKBP1C FOSB FOXA2 FOXR1 FRK FRRS1 FXYD3 G6PC1 GALK2 GATA4 GDNF GGN GNA15 GOLGA8N GPBAR1
GPKOW GPR3 GPR34 GPR83 GPRASP3 GRM4 GSTA1 GUCY2F GYPB H3-5 HIGD1C HLA-DQA2 HPR HS3ST6 ICA1 IL17B IL1R2 IL4I1 ILDR2 INHBA INSYN1 IRF2 ISM2 KCNJ5 KLRK1
LCN1 LCN10 LCN9 LDHC LGSN LILRB3 LMOD2 LRRC15 LRRC24 LRRC43 LRRK2 LY6S MBOAT4 MEIKIN MSMP MTNR1B MUC1 MUCL3 MYH1 MYT1L NDP NHLRC4 NLRP5 NNT NPHS2
NPIPB8 NPIPB9 NRROS NT5C1B NT5DC4 NXPH3 ODAD1 OPRD1 OR10H1 OR14A2 OR1C1 OR2A2 OR2T8 OR6C6 PABPC1L2B PAX3 PCDHGB5 PCNX4 PDCD1 PDE1C PDIA2 PENK PFAS PGA3 PGC
PGP PIWIL3 PLAAT2 PLEKHG7 PLET1 PNLIP PNOC PPY PRB1 PRDM10 PRDM13 PRDM16 PRG4 PSD2 PSG9 PTGER4 PXDC1 RBM15B RGN RGS11 RILPL1 ROPN1L RPEL1 RSPH4A RTL6
SELENOF SGTB SLC15A1 SLC25A31 SLC26A1 SLC2A2 SLC35G5 SLC5A7 SLC7A4 SLX1B SMIM28 SMLR1 SMN2 SOS2 SPACA1 SPATA17 SPATA20 SPATA31H1 SPDYE4 SPDYE9 SRGN STON1 SULT2A1 SYTL3 TAS2R31
TDRD9 TEX12 TEX48 TEX50 TGFB3 THNSL1 TIE1 TMC2 TMEM119 TMEM40 TMPRSS6 TRAPPC10 TSPOAP1 TTC24 TTC34 UBASH3A USP26 VAV1 VCX3B VMO1 VRK2 VWA8 WASF3 ZACN
